Set: Sp1 Sp3 Hallmarks Megakaryocyte GSE58707 1
Species: Mus musculus
Database: Enrichr library RNAseq Automatic GEO Signatures Mouse
Study: GSE58707
Set type: genes differentially expressed between conditions of a GEO RNA-seq study

Up-regulated or higher (250):
Gm5111, Ccdc150, Maf, Prickle1, Slc39a13, Tgfbr2, Adprh, Stoml1, Tldc2, Zc3h12b, Ttyh3, Zhx2, Padi2, Socs7, Rfng, Fadd, Haghl, Lat2, Pih1d1, Pnpo, Exoc3, Hdac6, Slc18a2, Rnf180, Rab40b,
AI597479, Castor2, Qtman, Dhrs1, H2-T23, Rasl11a, Epm2a, Gipc1, Iqcc, Coq10a, Tut4, Tex15, Gm12245, Slc25a38, TAZ, Slx1b, Pigs, Garin5a, Zbtb25, Pde3b, Gm10157, BC022960, Ndrg3, Lyrm2, Tnfrsf9,
Serpina3b, Vma22, Gm14304, Smim13, Thtpa, Ca11, Cptp, Tlcd3b, Rdh5, Zfp85, Zfp592, Usp22, Tob2, Fcrl2, Clec4g, Hsdl2, Clcn2, Susd4, Zfp410, H2-T22, Celsr2, Urm1, Crtc1, Dnaaf8, Rdh14,
Brd9, Rdh9, Zfp687, Smg9, Drc8, Pyroxd1, 9130213A22Rik, Fat3, Myo5c, Abca4, Ddx43, Eid2, Slc27a4, Sesn3, Agbl3, Med9, Gpi-ps, Ccdc180, Zfp446, Katnb1, Zfp512b, Ddx19b, Rbm45, Wbp4, Sult6b2,
Ift88, Tmem8b, Bloc1s2-ps, Pemt, Fndc7, Thumpd3, Wdr41, Dennd6b, Rnf34, Rrp8, Bloc1s1, Six5, Sec23a, Hcst, Crppa, Dpysl2, Atp8b5, Arf2, Tacr1, Exd2, H2ac7, Lrrc1, Clstn3, Sema4d, Gulp1,
Rwdd2b, Izumo4, Ahcyl2, Dlg3, Snapin, Tsga10, Dtnbp1, Mcrs1, Usp11, Sox18, Cftr, Eid1, Ephb1, Rbm20, Bbip1, Fbxo45, Ackr1, Ccdc90b, Gm14288, Rasgrp4, Zfp764l1, Tbc1d7, Slc39a11, Clec4d, Sirt5,
Htra2, Dhx34, Wdsub1, Lratd2, Smarcd1, Slc37a4, Rpl3-ps1, Srpk3, Gigyf1, Taf10, Gm6981, Cry1, Tap2, Rgl2, Kat5, Sec22a, Opa3, Gm15950, Rpgr, Aptx, Gbp9, Gm10762, Penk, Ppp3cb, Lbhd1,
Adgrl1, Tmem91, Angel2, Sftpb, Ptrhd1, Slc9a5, Corin, Cisd2, Slc12a2, Plxnb3, Snx32, Creb3, Edn3, Lrrc61, Nkiras2, Atf6b, Gbp4, Usp12, Myo18a, Pex26, Spata1, Pop4, Rcc2, 2610528J11Rik, Me2,
Selenow, Chn2, Stx4a, Cln3, Sec22c, Wwp2, Gas6, Pi4k2a, Pccb, 1810010H24Rik, Dpp6, Rfc2, Gtf2ird2, Syngr1, Sp4, Med11, Camkk2, Rwdd2a, Nlrp6, Taf1b, Gm14295, Dok3, AW011738, Rab2b, Pgrmc1,
Mapk7, Smad1, Ube2d-ps, G6pc3, Isg20, Pank1, Rnf166, Trim44, Amhr2, H2ac23, Zcwpw2, Wnt10b, Tmub1, Cd180, Nek4, B3gat3, Slc14a2, Cxcl3, Ramp2, Slc35d3, Tmem130, Sp1, Scmh1, Ears2, Mief2

Down-regulated or lower (250):
5031439G07Rik Abca5 Abracl Acacb Acadm Acer2 Adgra3 Adgre5 AI987944 Ak1 Ak3 Aldh2 Alox12 Ankrd28 Anxa4 Anxa5 Anxa7 Ap1g2 Arhgap23 Arhgap28 Arhgap31 Atf5 Atp2a3 Atp8b2 Bach2
Baiap2 Bcat2 Bckdhb Bcl2l11 Bcl9 Bltp3a Bnip3l Brpf3 Btbd10 Cacnb3 Camk1 Capn1 Cast Cbr3 Cda Cdc42bpg Ceacam1 Ceacam2 Cercam Ces2e Cltb Clybl Cmtm3 Copz2 Coro1a
Cpne2 Cpped1 Cpt1c Crtap Csrnp1 Cul7 Cyth3 Ddit4l Decr1 Decr2 Dgcr6 Dglucy Dnase1l1 Dock1 Dsel Dusp1 Eci1 Ehhadh Eif4ebp1 Emc9 Eml2 Eng Ephx1 Esam Exoc3l4
F5 Fads3 Fah Fam131a Fam177a2 Fam234a Fam3a Fam89b Fbxo2 Fbxo21 Fbxo44 Ggt7 Gm10335 Gm13408 Gm15596 Gm38158 Golm1 Gpsm1 Gria3 Gsap Gxylt1 Hjv Hmga2 Hps6 Hpse
Hsd3b7 Hspb8 Htatip2 Ifi30 Ifnar2 Il1a Il1rap Impdh1 Iqsec2 Isyna1 Itga5 Itgb3 Kdm1b Khnyn Klf10 Lactb Lamc1 Lancl3 Layn Lefty1 Lgalsl Lhfpl2 Limk1 Lmf1 Lrrc42
Lrrc8c Lrrfip1 Ly6g6c Maged2 Mast2 Mest Mill2 Mims2 Mios Mocos Myl9 Naaa Ndnf Ndrg4 Nectin3 Nek7 Nek8 Nhsl3 Niban2 Ninj1 Nipal3 Nme2 Tec Nsmf Nucb2
Nudt14 Orai3 Pagr1a Palld Parp16 Pck2 Pde4a Pfkl Pfkm Pgpep1 Phlda1 Pkp3 Plod1 Pmm1 Pmvk Pomgnt1 Ppdpf Ppt1 Prkaa2 Pkd2 Prokr1 Prps2 Prx Psme1 Psme2
Ptgr1 Ptpn3 Ptprn Rab11fip1 Rab13 Reep2 Renbp Ripk1 Ripk3 Rnf144b Rnh1 Rps2-ps10 Rps6ka4 Rras S100a1 S100pbp Scrn1 Sdr39u1 Sec14l5 Septin8 Serinc2 Serpinb10 Serpinb6a Sesn2 Sgsm2
Sigirr Slc12a4 Slc14a1 Slc20a2 Slc25a11 Slc25a45 Slc35e4 Slc36a4 Slc66a2 Slc66a3 Slc7a4 Smim1 Smpd1 Sord Sp3 Spr St6galnac4 St6galnac6 Suclg2 Synj2 Tagln2 Tbc1d4 Tbxa2r Tcaf1 Tent5c
Thbs2 Tjp3 Tmbim1 Tmem158 Tmem65 Tnfaip8l2 Tnfrsf10b Tpd52 Tpi1 Traf5 Tram2 Trib2 Trim3 Tspan17 Tspo Tubb2a Tubb2b Tuft1 Twf2 Ube2l6 Ugt1a8 Xylt2 Ypel2 Zfp365 Zhx3
